Gene list: Erbb3 drugactivation mouse GSE21463 sample 1899
Species: Mus musculus
Database: Enrichr library Gene Perturbations from GEO
Study: GSE21463
Set type: genes differentially expressed after knockdown, knockout, mutation or overexpression of the named gene
Resource: http://www.ncbi.nlm.nih.gov/geo/

Up-regulated or higher (443):
Atp2b4 Armh4 Exo1 Ptprm Apod Fn1 Cdk18 Prkg2 Ptk2b Rrm2 H3c11 Clcn5 Prr11 Cd28 Ncaph Capn6 Pcna Chrnb1 H1f1 Gen1 Pimreg Tecrl Etv5 Sack1d Uchl1
Plk2 Macroh2a2 Nkd2 Adamts4 Tmsb10 Bcar3 Prss23 D17H6S56E-5 Slc12a2 Antxr1 Sgo1 Glcci1 Adm Mmp16 Agrn H3c6 Tubb2a-ps2 Anln Kntc1 Nhsl1 Ppp2r2b Cdca8 Fzd3 H3c3 Pde11a
Fhdc1 Azin1 Emp2 Tmem117 Spry4 Dmpk Chek1 Ckap2l Ccl9 Ncapg Spag5 Thbs1 Aurka Pole2 Kif2c Jun Bnip3 Fxyd1 Aldh1l2 Knl1 6330590E21Rik Col18a1 Tagln2 Ccnb1 Mis18bp1
Col2a1 Neto2 Fkbp10 Mcm5 Igfbp5 Mest Adamts5 Adamts1 Herc3 Cst3 Tll1 Tmsb4x Ggta1 Efcab11 Lifr Peg3 H2bc23 Fyb1 H3c8 Ammecr1 Fancd2 Mmd Lclat1 Shisa4 Fkbp5 Casp1
Cadm4 Ttk Mtss1 Hes1 Plxna2 Asns Akt3 Dnajb4 Micu3 Ect2 Dock3 Bub1 Nox4 Pea15a Mad2l1 Tnnt2 Aspm Adss1 Ccn1 Lox Hk1 Col4a2 Depdc1a Trip13 Tubb3
Kif14 Shc4 Postn Plcg2 H4c6 Atf3 Dgkd Igfbp4 Arhgap42 Serpine2 Crym E2f8 Pmepa1 Fkbp7 Spata13 Dysf Spry1 Kdelr3 Top2a Melk Bora Col4a1 Ckb Zdhhc2 Moxd1
Adgrl3 Bub1b Dtl Neil3 Klhl30 Igfbp3 Lncenc1 Mex3a Hdac9 Cenpk Lgi4 Myo1b Tes Rab31 Ccnb2 Ehd3 Pde4d Asrgl1 Efnb2 Sulf2 Nfatc2 H3c10 Rgmb Uhrf1 Tnc
Col1a1 Stmn1 Fxyd5 Lama5 Tbc1d8b Adk Trmt13 Gm10759 H2bc13 Trib2 Col28a1 Tspan15 Tacc3 Pnpla3 Pard6g Clca2 Ckap2 H2az1 Pbk Prc1 Sipa1l2 Kif15 Cenpf Sorcs2 Lbp
Mastl Mgst2 Ndc1 Rgs2 Arhgef6 Cdkn1a Scarb1 Itga7 Mcm3 Tmcc3 Slc6a15 Tfrc Akr1b8 Rlbp1 Tle1 Lims2 Mcm6 Mef2c C1galt1 Fam111a Ccl6 Spred2 Cenpi Smox Fblim1
Mlip Slco1a5 Myof Asf1b P4ha1 Arhgap19 Kif22 Mmp17 Atad5 Akap12 Galnt10 Fmnl3 Gpm6b H2ac15 Lipa Ccna2 Slc40a1 Tnik Pkia Cep55 Smc2 Myl9 Rflnb Mfge8 Fignl1
Rad51 Slc6a9 Gria4 Kif18a Dhfr Ddias Cp Plpp1 Tgm2 Psd3 Gimap9 Prokr1 Mybl1 Plk1 Dock10 Pgam1 Fat1 Tssc4 Cdc20 Cks2 Bfsp2 Adam19 Tom1l2 Pde8a Nes
Igsf9b Ccne2 Stil Tpx2 Syne1 Abhd2 Sgo2a Ubash3b Diaph3 Coro2a Hmmr Snx25 Mcm2 Incenp Fxyd3 Hmgb2 Itga2 Adgra3 Matn2 Atp1b2 Cd200 Crlf1 Ska3 Runx1 Nexn
Rhob Cdk1 Clca1 Cdk6 Cenpe Nudt4 Mki67 Mmp19 Vcl Fkbp14 H2bc3 Osmr Tgfb2 Gli3 Casp12 Matn4 Dennd2a Cdc25c Cxcl12 Kpna2 Morrbid Sox4 Map1b Knstrn Dlgap5
Acvr1 1700025G04Rik Tspan2 Pcdh1 Fnbp1l Kif23 Pxdc1 Ddah1 Fanci Serpinb1a Slc29a1 Pclaf Shcbp1 H3c14 Sipa1l1 Rnf128 Adam23 Mmp15 Itga6 Ltbp1 Tgfbr2 F3 Nusap1 Racgap1 Micall2
Hells Fam107a Lef1 Efr3b Tubb4b H1f5 Aurkb Megf10 Kif20b Cenpa Olfml2b Tram2 Gdpd5 Kif26b Plaat3 Ly6a Itga1 Birc5 Ano1 Rab7b H3c2 Kif11 Garem1 Afap1l2 Deptor
Cip2a Akap6 Lmnb1 Cdc6 Arhgap28 Ccnf Nt5dc2 Dock11 Esco2 Anp32e Lrp1 Ifi47 Lgals9 Cdca2 Lamb1 Gja1 Psme4 Gmpr Ncapd2 Agt Ehd4 Itgb8 Tubb6 Pfkl Tubb2a
Chst11 Pros1 Adam12 Cd38 Gpr37 Cald1 Tex52 Casr Lcp1 H2bc7 Acox2 Lacc1 Pdk1 Raph1 Serpina3n Mmp2 Dtna Nme1 Sntb1 Nid2 Nek2 Foxo1 Loxl4 Tubb2b Pxdn
Edil3 Spc25 H2ac4 Cenph Arhgap11a Nuf2 Cpq Itgb3 Sema6a Mcam Dck Vsnl1 Aldh1a3 Pole Extl3 Emp1 Rhbdf1

Down-regulated or lower (157):
AA388235, Abca5, Abcc2, Abcc4, Adcy2, Adgb, Aff3, Alcam, Aldh6a1, Ank2, Aoah, Aph1c, Apoe, Arhgap29, Arhgef37, Asphd2, Atp11a, Atp6v0d2, Azgp1, Bcl11a, Bhlhe41, Bmyc, Bnc2, C2, Ca13,
Cbx7, Chsy3, Cma2, Cnrip1, Cpa6, Crebl2, Crebrf, Crim1, Ctsf, Dennd4a, Dennd5b, Dmxl2, Dpp7, Dpy19l1, Dstyk, Dusp10, Ednrb, Efcab7, Efemp1, Elobl, Elovl7, Enpp2, Eogt, Etfbkmt, Eya1,
Fbxo36, Fbxw18, Fbxw24, Fgfr2, Fmn1, Fscn1, Fstl4, G530011O06Rik, Gas1, Gjb2, Gk5, Glul, Gm829, Gne, Gpm6a, Gpr143, Gpr158, Gsta1, Gsta5, Hpse, Hs3st1, Id2, Ifit1, Ifit3, Ifit3b,
Inmt, Inpp4b, Insig2, Irf4, Jarid2, Kcnj13, Kit, Kiz, Large1, Lmo7, Lrrtm2, Maoa, Met, Mgat5, Mgll, Mgst1, Mindy3, Mir30b, Mlana, Mme, Mob3b, Myadm, Ndrg1, Nek1, Nr2f2,
Nrbp2, Nuak1, Oca2, Ogn, Otud1, Pcolce2, Pde1c, Pde5a, Pdk4, Pip5k1b, Pkp4, Plat, Pltp, Plxnc1, Pnpla7, Prkcq, Prss12, Qpct, Rab5b, Rasgrp3, Rgl1, Rpe65, Rspo2, S100a1, Samd5,
Scpep1, Sdk1, Selenop, Sema6d, Sesn3, Sfrp1, Sgip1, Slc24a4, Slc24a5, Slc26a7, Slc6a17, Slc7a8, Sptlc2, Stau2, Stpg1, Sucnr1, Syngr1, Sytl2, Tbc1d2b, Tfap2b, Tgfbr3, Thsd7a, Tlcd4, Tnfrsf19, Tox3,
Tpd52l1, Trpm1, Tspan10, Unc5c, Vegfc, Vgll3, Zfp791
